Rucaparib (phosphate)_HOP62
Homo sapiens, Harmonizome dataset Tahoe Therapeutics Tahoe 100M Perturbation Atlas

Rucaparib (phosphate) perturbation in HOP62 cell line (Tahoe Therapeutics)

Set type: drug perturbation
Association: gene-drug perturbation associations by differential expression of gene following drug perturbation
Measurement: gene expression by RNA-seq

Increased expression (100):
SERPINE1, FN1, FAM13A, ELL2, PABPC1, TRIO, FNDC3B, HSP90B1, GAPDH, NDRG1, P4HA1, IGF2, SPARC, ZNF292, IGFBP3, ERRFI1, HSP90AB1, ANXA2, SLC2A3, VEGFA, DDIT4, CXCL8, FTH1, ENO1, ADM,
ERO1A, RBPJ, UBA6, TGFBI, USP3, BHLHE40, P4HB, RUNX1, FLNB, SPAG9, STC1, RPS6, SETD5, ANKRD11, BCAT1, RPS8, PGK1, MT2A, RNMT, PTMA, WSB1, HELZ, ACTG1, PDIA6, RPS3,
RPL35A, TAC4, NUP58, PDIA3, APBB2, RLF, JARID2, OGA, ATP13A3, UACA, NAMPT, AKAP12, CD44, WDR45B, MAP4K4, COL6A2, MYH9, SBF2, G0S2, CALU, RPS12, UBR5, FOSL1, KMT2E, RPL37A,
VAPA, CD109, KLF7, HPCAL1, SMAD3, RPL12, RPS27A, PSMD14, SPTBN1, UGCG, FAM162A, RNF24, YBX1, MIMS1, GRB10, ARRDC3, KHDRBS3, SLC2A1, LRRFIP1, SLC6A6, COL6A1, RPS19, JUN, GOLGA4, SEC24A

Decreased expression (100):
VIM TMSB10 EXT1 VCL HMGA2 NAV1 AGAP1 GLIS3 EFNA5 RFX8 RPLP1 ZBTB20 ZBTB38 EGFR EGR1 DCBLD2 KPNA4 PITPNC1 RRBP1 PALLD TIMP1 AFF3 YWHAZ CDH13 PRKCA
AEBP2 TPT1 OSMR PRH1 FRMD4A BACE2 TM4SF1 VDAC1 FTL BICD1 CDKL1 BRIP1 INTS6 FBXL7 PRELID2 NALF1 RPS24 PRSS23 MAML3 MAGI2 CD55 MCFD2 KCNMA1 ITPR2 NABP1
CLMP CLIC4 GRAMD1B FAM114A1 ASPH KCNQ5 GNB1 GFPT2 ANKUB1 CCDC138 IQCJ-SCHIP1 EMP1 ITPR1 RPL4 RAB31 SMYD3 ACTN4 ZSWIM6 CEP350 SLIT2 SHISA5 EEF1D CFAP44 ENOSF1 PNRC1
HDAC8 HDLBP ZNF804A BTG1 LAMA4 SLC25A51 MBD5 SPRY4 FBXL17 LASP1 CAPN2 NINL FBXO34 KLF12 GOLGB1 TRPC1 CALM2 CDK14 PCNX4 SLC20A2 KDM4B ASPM PDLIM5 TFPI NLGN1
